# LJP006 MCF7 3H-alvocidib-0.12

Organism: Homo sapiens
Source: Enrichr library LINCS L1000 Chem Pert
Set type: genes differentially expressed after treatment with a drug or compound
Resource: https://clue.io/

Up-regulated or higher (47):
- FOLR1 (folate receptor alpha)
- COL6A1 (collagen type VI alpha 1 chain)
- ACTN1 (actinin alpha 1)
- PRDX3 (peroxiredoxin 3)
- BIN1 (bridging integrator 1)
- DPYSL2 (dihydropyrimidinase like 2)
- RHOV (ras homolog family member V)
- FAM171A1 (family with sequence similarity 171 member A1)
- IGFBP2 (insulin like growth factor binding protein 2)
- AP1S2 (adaptor related protein complex 1 subunit sigma 2)
- HACD1 (3-hydroxyacyl-CoA dehydratase 1)
- PRKCA (protein kinase C alpha)
- SYNE2 (spectrin repeat containing nuclear envelope protein 2)
- ANXA3 (annexin A3)
- XPNPEP1 (X-prolyl aminopeptidase 1)
- NMU (neuromedin U)
- HSD17B4 (hydroxysteroid 17-beta dehydrogenase 4)
- ALDOC (aldolase, fructose-bisphosphate C)
- HNRNPH1 (heterogeneous nuclear ribonucleoprotein H1)
- H1-0 (H1.0 linker histone)
- SRPX (sushi repeat containing protein X-linked)
- RPS4Y1 (ribosomal protein S4 Y-linked 1)
- FYN (FYN proto-oncogene, Src family tyrosine kinase)
- PLAT (plasminogen activator, tissue type)
- CALD1 (caldesmon 1)
- EIF5A (eukaryotic translation initiation factor 5A)
- HSPG2 (heparan sulfate proteoglycan 2)
- EIF1AY (eukaryotic translation initiation factor 1A Y-linked)
- ALDH5A1 (aldehyde dehydrogenase 5 family member A1)
- FKBP1A (FKBP prolyl isomerase 1A)
- TSPAN4 (tetraspanin 4)
- LAPTM4B (lysosomal protein transmembrane 4 beta)
- HLA-DQA1 (major histocompatibility complex, class II, DQ alpha 1)
- PFKM (phosphofructokinase, muscle)
- NNT (nicotinamide nucleotide transhydrogenase)
- TCFL5 (transcription factor like 5)
- PHACTR1 (phosphatase and actin regulator 1)
- NID2 (nidogen 2)
- ADD3 (adducin 3)
- SORD (sorbitol dehydrogenase)
- COL6A3 (collagen type VI alpha 3 chain)
- OAT (ornithine aminotransferase)
- KDELR3 (KDEL endoplasmic reticulum protein retention receptor 3)
- FABP1 (fatty acid binding protein 1)
- GSTP1 (glutathione S-transferase pi 1)
- TGFB1I1 (transforming growth factor beta 1 induced transcript 1)
- CCL20 (C-C motif chemokine ligand 20)

Down-regulated or lower (121):
ABL1, ACVR1B, ADM, ADO, AHR, AKR1C1, AKR1C2, ARHGEF3, ARID5B, ARPC5L, ASF1A, ATF3, AUTS2, BAG5, BAMBI, BCL7B, BLCAP, C2CD2, CCDC59, CCN1, CCNF, CDC25A, CDK5R1, CEBPA, CEBPB,
CITED2, CLP1, CLU, COIL, CXCL14, DBF4, DDIT4, DDX28, DNAJB1, DNAJB9, DUSP4, DUSP5, EGR2, EIF5, ESR1, FASTKD5, FBXL14, GADD45B, GATA3, GEMIN4, GNAS, GSPT2, GTF2B, HILPDA, HOXA1,
HOXA10, ID2, ID3, IER2, IER3, IER5, ISG20L2, JMJD6, JUNB, KAT6B, KIN, KLF4, KRT7, KYNU, MAD2L1BP, MAFF, MCL1, MED17, NCK1, NEDD9, NET1, NFIL3, NGDN, NR2F6, NR4A2,
NRIP1, NXT1, PARP2, PCGF1, PDGFA, PER2, PHLDA1, PLK2, PLPP3, POLR1C, PPM1D, RANBP6, RAP2B, RBM15, RNF113A, RPP38, RRS1, SCGB1D2, SCGB2A2, SGK1, SIAH2, SIK1, SLC30A1, SLC61A1, SMG8,
SOX4, SPATA2, SPP1, SUV39H1, TBCC, TBPL1, TFAP2A, TFAP2C, TGIF1, TIPARP, TSC22D2, TSKU, USP1, VAV3, WEE1, XBP1, ZCCHC2, ZFP36, ZFP36L2, ZNF134, ZNF394
